Organism: Homo sapiens
Source: Harmonizome dataset Tahoe Therapeutics Tahoe 100M Perturbation Atlas
Set type: drug perturbation
Association: gene-drug perturbation associations by differential expression of gene following drug perturbation
Measurement: gene expression by RNA-seq

Increased expression (100):
SERPINE1, PLOD2, FTL, FTH1, NDRG1, SET, GBE1, TRIO, HLA-B, SLC12A8, LDHA, FLNA, B2M, F3, ENO1, HSP90AB1, KLF7, YWHAZ, PKM, HSP90AA1, CD44, HEG1, FLNB, CALR, FOSL1,
TXNRD1, SULF1, FNDC3B, ZNF841, PDIA3, L1CAM, PODXL, DST, STC2, EEF2, KTN1, HLA-A, P4HB, HSPD1, PDE10A, UGCG, HUWE1, NAV2, AFAP1, SLC2A3, UBA6, PLIN2, MYH9, POTEF, CENPF,
ADM, PABPC1, ACTG1, TENM3, PLK2, MKI67, SPTBN1, PGK1, RPS2, MYOF, MSN, SCD, ABCA1, KIF5B, NFE2L1, YWHAB, PCBP2, TOP2A, RACK1, SYNE2, NUP58, RPS3, ZEB2, GATA2, COL5A1,
PEA15, EIF4G2, SQSTM1, UACA, PTPRM, KMT2E, RNF213, RPL35A, SEMA5A, HPS3, ITGA3, KRT8, NCOR2, KLF10, ANXA1, RPS8, EGFR, ATXN1, IFI6, TPR, YEATS2, APLP2, KRT7, TPM3, LOXL2

Decreased expression (100):
AHNAK, EXT1, MT1X, FN1, SMURF2, HSPA5, ABI3BP, AKAP12, GLIS3, GNB1, ARFGEF2, STAU1, SLIT2, ADAMTS6, IGFBP3, ZCCHC7, TMSB10, GOLGA3, SMC5, LARP4B, SOD2, SDC4, RAB7A, SENP5, IARS1,
ABL2, PHACTR1, PTPRF, ZXDC, UGGT2, IQCJ-SCHIP1, ADNP, RHOA, CTTN, PPP6R3, VPS53, KHDRBS1, TAOK3, WNT5B, MAPK8, RALY, COPA, CELF1, CDK13, NSD2, ZSWIM6, ZNF804A, SETD5, GOSR1, NALF1,
ERBIN, CSTF3, ANKRD28, CALD1, ATG7, MARCHF6, GCC2, HLA-C, SIPA1L3, FUBP3, TAOK1, ANKLE2, CUL4A, RABGEF1, ZNFX1, CCDC80, HERC4, C6orf62, GLG1, SH3RF1, EIF4A1, RANBP17, MGLL, SCFD2, TOP1,
IQGAP1, COG5, THSD4, SLC30A7, PRRC2B, DEK, CLINT1, ATP2A2, NLK, RBM6, TSC22D2, P4HA2, ASCC3, CDK12, PSMB7, TMEM165, TMEM263, UBE2V1, DIS3, ERC1, MB21D2, MON2, BICD1, MTHFD1L, SRSF6

Gene list: Pexidartinib (hydrochloride)_J82
Pexidartinib (hydrochloride) perturbation in J82 cell line (Tahoe Therapeutics)
